Gene list: CPC002 HA1E 6H-cymarin-10.0
Species: Homo sapiens
Database: Enrichr library LINCS L1000 Chem Pert
Set type: genes differentially expressed after treatment with a drug or compound
Resource: https://clue.io/

Up-regulated or higher (52):
- AKTIP (AKT interacting protein)
- AP2S1 (adaptor related protein complex 2 subunit sigma 1)
- APOOL (apolipoprotein O like)
- ARHGAP19 (Rho GTPase activating protein 19)
- ARL6IP1 (ARL6 interacting reticulophagy regulator 1)
- ARPC4 (actin related protein 2/3 complex subunit 4)
- ASGR2 (asialoglycoprotein receptor 2)
- ASPH (aspartate beta-hydroxylase)
- ATP11A (ATPase phospholipid transporting 11A)
- ATP2B1 (ATPase plasma membrane Ca2+ transporting 1)
- ATP2B3 (ATPase plasma membrane Ca2+ transporting 3)
- ATP6V1E1 (ATPase H+ transporting V1 subunit E1)
- ATXN2L (ataxin 2 like)
- BAHCC1 (BAH domain and coiled-coil containing 1)
- BCAP29 (B cell receptor associated protein 29)
- BCL6 (BCL6 transcription repressor)
- BCLAF1 (BCL2 associated transcription factor 1)
- CA4 (carbonic anhydrase 4)
- CCR1 (C-C motif chemokine receptor 1)
- CLN8 (CLN8 transmembrane ER and ERGIC protein)
- DHRS7 (dehydrogenase/reductase 7)
- DTNB (dystrobrevin beta)
- FAM149B1 (family with sequence similarity 149 member B1)
- GNAT1 (G protein subunit alpha transducin 1)
- HDAC6 (histone deacetylase 6)
- HOMER2 (homer scaffold protein 2)
- HTT (huntingtin)
- HUS1 (HUS1 checkpoint clamp component)
- LSM14A (LSM14A mRNA processing body assembly factor)
- NABP1 (nucleic acid binding protein 1)
- NOX4 (NADPH oxidase 4)
- NPAS1 (neuronal PAS domain protein 1)
- NRF1 (nuclear respiratory factor 1)
- PDE4DIP (phosphodiesterase 4D interacting protein)
- PHKB (phosphorylase kinase regulatory subunit beta)
- PTMA (prothymosin alpha)
- PTPRO (protein tyrosine phosphatase receptor type O)
- RAD50 (RAD50 double strand break repair protein)
- SH3BP5 (SH3 domain binding protein 5)
- SMNDC1 (survival motor neuron domain containing 1)
- SOX4 (SRY-box transcription factor 4)
- SYK (spleen associated tyrosine kinase)
- TBC1D1 (TBC1 domain family member 1)
- TDRD3 (tudor domain containing 3)
- TGFB2 (transforming growth factor beta 2)
- TGFBR2 (transforming growth factor beta receptor 2)
- TNFRSF11B (TNF receptor superfamily member 11b)
- TSKU (tsukushi, small leucine rich proteoglycan)
- UBE2C (ubiquitin conjugating enzyme E2 C)
- UBQLN2 (ubiquilin 2)
- UTP14A (UTP14A small subunit processome component)
- ZNF512B (zinc finger protein 512B)

Down-regulated or lower (36):
- ADH5 (alcohol dehydrogenase 5 (class III), chi polypeptide)
- ADRA1A (adrenoceptor alpha 1A)
- APEH (acylaminoacyl-peptide hydrolase)
- API5 (apoptosis inhibitor 5)
- APRT (adenine phosphoribosyltransferase)
- ATRAID (all-trans retinoic acid induced differentiation factor)
- BCLAF1 (BCL2 associated transcription factor 1)
- CENPC (centromere protein C)
- CFAP68 (cilia and flagella associated protein 68)
- CHIC2 (cysteine rich hydrophobic domain 2)
- COL4A1 (collagen type IV alpha 1 chain)
- CUL4B (cullin 4B)
- CYREN (cell cycle regulator of NHEJ)
- DCTN3 (dynactin subunit 3)
- DHDDS (dehydrodolichyl diphosphate synthase subunit)
- DIAPH1 (diaphanous related formin 1)
- EGFR (epidermal growth factor receptor)
- EML3 (EMAP like 3)
- EPS8L1 (EPS8 signaling adaptor L1)
- FOS (Fos proto-oncogene, AP-1 transcription factor subunit)
- FPR2 (formyl peptide receptor 2)
- H2BC8 (H2B clustered histone 8)
- IGHM (immunoglobulin heavy constant mu)
- KDM3A (lysine demethylase 3A)
- LYRM1 (LYR motif containing 1)
- MAPKAPK2 (MAPK activated protein kinase 2)
- NUS1P3 (NUS1 pseudogene 3)
- PCLAF (PCNA clamp associated factor)
- PWP1 (PWP1 homolog, endonuclein)
- RECK (reversion inducing cysteine rich protein with kazal motifs)
- RNPS1 (RNA binding protein with serine rich domain 1)
- TP53BP1 (tumor protein p53 binding protein 1)
- XPNPEP3 (X-prolyl aminopeptidase 3)
- ZNF586 (zinc finger protein 586)
- ZNF821 (zinc finger protein 821)
- ZNF83 (zinc finger protein 83)
